Gene list: PA-75-VL17_0.1uM
Species: Homo sapiens
Database: Harmonizome dataset NIBR DRUG-seq U2OS MoA Box Gene Expression Profiles
Description: Dose=0.1uM (Novartis)
Set type: drug perturbation
Association: gene-drug perturbation associations by differential expression of gene following drug perturbation
Measurement: gene expression by RNA-seq

Increased expression (1):
NT5DC2

Decreased expression (2):
EIF5AL1, ZNF205
